Compound: PNU-0251126
Species: Homo sapiens
Database: DSigDB
Evidence: expression signature from Connectivity Map microarrays

Down in MCF7 cells (4):
- APP (amyloid beta precursor protein)
- BCLAF1 (BCL2 associated transcription factor 1)
- HNRNPDL (heterogeneous nuclear ribonucleoprotein D like)
- S100A8 (S100 calcium binding protein A8)

Up in MCF7 cells (13):
- ATM (ATM serine/threonine kinase)
- EGR3 (early growth response 3)
- GINS4 (GINS complex subunit 4)
- GUSBP3 (GUSB pseudogene 3)
- GUSBP9 (GUSB pseudogene 9)
- LOC100653061
- PIP5K1A (phosphatidylinositol-4-phosphate 5-kinase type 1 alpha)
- PMAIP1 (phorbol-12-myristate-13-acetate-induced protein 1)
- RPL31 (ribosomal protein L31)
- RSL1D1 (ribosomal L1 domain containing 1)
- SLC7A11 (solute carrier family 7 member 11)
- TSFM (Ts translation elongation factor, mitochondrial)
- ZNF652 (zinc finger protein 652)

Down in PC3 cells (13):
- AURKA (aurora kinase A)
- CENPA (centromere protein A)
- CENPE (centromere protein E)
- CYP1B1 (cytochrome P450 family 1 subfamily B member 1)
- DEPDC1 (DEP domain containing 1)
- DLGAP5 (DLG associated protein 5)
- HMMR (hyaluronan mediated motility receptor)
- HNRNPDL (heterogeneous nuclear ribonucleoprotein D like)
- KIF20A (kinesin family member 20A)
- PLK1 (polo like kinase 1)
- PSRC1 (proline and serine rich coiled-coil 1)
- SLC35F6 (solute carrier family 35 member F6)
- SPC25 (SPC25 component of NDC80 kinetochore complex)
